Organism: Homo sapiens
Source: Harmonizome dataset GEO Signatures of Differentially Expressed Genes for Viral Infections
Set type: virus perturbation
Association: gene-virus associations by differential expression of gene following viral infection
Measurement: gene expression by microarray

Increased expression (300):
TTC32, TIMM29, TRAF1, FOS, EAF2, RAB2A, SPDYA, ERRFI1, ZYG11B, NMI, NCK1, PARP10, ZNF543, PIM3, JUN, FEM1B, ANAPC10, RYBP, AKAP8, WASHC4, EGR1, CDV3, CXCL2, IQCN, TJP1,
PSMD11, FMR1, IER2, MIR23AHG, SLFN12, PRR15, SP100, DUSP12, GTPBP10, IFI16, POM121, ARAP2, RASEF, DKFZP564C152, R3HDM4, ZFP36, SRA1, KLF11, CXCL3, NUDCD1, NAPG, TLK2, PAX9, RGS1, BACH2,
PLK2, TENT5A, C1orf52, DUSP5, FAR1, NR1D1, PMAIP1, LUC7L, NAXD, MXD1, UBQLNL, LOC100507217, TTC39B, CEBPD, FKBP4, LAP3, ADIPOR2, CDK9, PIGL, DDX55, FHIT, IKZF2, PDP1, S100P, LGALSL,
CRAMP1, NR3C1, MIER1, PTP4A1, FLJ36848, CPEB4, CLEC2D, ANKMY2, AP4E1, GABPB1, AFF4, RBBP6, HERC5, ATF3, GOLGA8T, ZNF274, JUNB, RAB27B, SGK1, C1R, MAFG, PPM1B, RBM3, SNX6, LMO7,
HOMER1, HCAR3, PSME2, FOXN2, DDX21, ZSWIM6, LY96, PTPN2, LIPA, MARCHF7, EBLN2, ISY1, MTG1, MAPK11, RP9, MGC12916, UBE2D3, BIRC3, MARCHF5, AMMECR1L, PHF11, PAK1IP1, CLEC16A, TXLNG, MAP3K8,
GNB1L, DIMT1, NFKBIE, SLPI, IFIT2, FASTKD3, OCA2, ZNF354B, IER3, FNBP1, PIK3R4, IL10RA, GADD45B, RNF19A, RHOF, PRKCA, PLSCR1, DUSP1, NUP42, REL, CD83, MIER2, MICB, CNP, ATL3,
MOB4, SMARCE1, ZNF181, SUZ12, ITGB1BP2, FUOM, TENT4B, METTL5, CCNL1, PMEL, CWC25, KRT24, USP36, KRT19, PKN2, H1-4, TRIM38, PATL1, NLRC5, CTDSPL2, CLCF1, PCDH20, NPC1, SLC25A51P1, RPS4Y1,
RASSF4, BCL2L14, SRFBP1, HDX, YRDC, CD55, LILRB5, MLKL, SSX2, EIF2AK2, SLC13A2, LINC01559, MTHFR, CHMP1B, PRAM1, ABCD3, FGF13, ZNF24, DYNLL2, AASDH, GTF2IRD1, MALAT1, NPFFR2, H2AC17, GCA,
POMP, PFKFB3, BAGE, NOPCHAP1, DDX60L, HDAC9, CORO6, FBXW11, TDG, RND2, TMEM204, RAPH1, PCGF5, WSB2, YAF2, UBQLN1, PRKD3, TNFAIP3, TRIM22, VEGFA, PPP2R5C, FBXO2, EPAS1, MAPK1IP1L, LTV1,
CDC42EP2, MGAT5, ARL5B, TMEM63B, BCL2L11, NFKBIA, HES1, H1-3, NFKBIZ, MTF2, GBP1, RPL18A, PSMD12, SLC35G5, PPIL2, SRSF7, TATDN1, SLC11A2, NEURL4, RESF1, TSC22D1, ZXDC, RIGI, H3-5, IL1RAP,
VPS13D, GALNT4, DEAF1, SLC25A25, IFIT5, SBDS, EMC7, TUBD1, SAMD9L, PRDM10, GIMAP2, CYP51A1, RABGGTB, RNF114, PPA1, PLAA, STK35, PARP8, RNF19B, PRDM1, PPP3R1, SOD2, MIDEAS, NEAT1, POLR2H,
ZNF616, MMS19, CNGB1, SHISA2, TRIB1, EIF2B3, CDR2, TNK2, ZDHHC16, SLC25A32, TNFRSF10A, KCNN1, PCDH17, SMAD1, SLC25A52, TOR1B, RSAD2, ZNF165, ATF7, DUSP4, FAM209A, ME3, TANK, SETD3, TRIM7

Decreased expression (300):
RTL6, GOLGA2, MGAT2, VPS41, THOP1, CBFB, CNOT6, EED, TM7SF3, PARK7, KIAA1549, SYTL2, TMT1A, ULK2, PEX26, HSPA8, DEPDC7, TMEM42, SLC40A1, LCLAT1, RRAGA, PPP2R3A, NUAK1, POP7, PIAS2,
DIAPH3, ANKRD13A, HACL1, AMD1, PSMC1, OAZ1, NUDT4, CAND2, AMZ2P1, PIR, UBA5, EMC8, CCNB1, CMTM6, MBNL2, CACYBP, HSBP1, PHAX, PDCD6, EIF3A, BORCS7, BZW2, BEX3, C4orf17, TSEN34,
FANCF, CNNM4, REEP1, TPMT, ENOX2, TUBA1B, TSN, ADH5, PRRT3, COLQ, CLTC, HACD2, UBE2W, MYL12B, H3-3A, ZNF674-AS1, PRKAB2, SLC25A16, MGST3, ARIH1, CA5B, SEM1, PARVA, LOC642852, LYRM9,
ATR, WRN, TRMT1L, LEPROTL1, YWHAQ, GALNT1, CHCHD1, ZNF664, IDE, ADGRA3, SERF2, PGGT1B, RPA2, GABPB2, ZNF721, DIDO1, DERA, GEMIN2, CDK2AP1, SKA2, DYNC1I2, PLA2G12A, SYK, FAM91A1, GBE1,
CCT4, NKAPD1, NDUFAB1, ZBED1, TMEM218, MAB21L4, NOL9, GPR161, BTBD7, BUB3, PALLD, STK38L, ELMOD2, ZWINT, NHSL1, NGLY1, HLCS, NMB, TMEM167A, MOCS2, MOSPD1, RWDD4, CDS2, SNRPD3, WARS2,
TMEM208, UBE2E3, DPM1, MYO5B, CUL5, SPON2, COMMD8, BNIP3, PDGFA, MARF1, ZFP64, RASA4, MTX2, MORF4L1, RAD54B, AP1S2, GGCT, AKR7A2, RPS20P27, SH3D19, PSMB4, TFDP2, MTPN, MUM1, NETO2,
GEMIN6, TAX1BP1, BPTF, CLCN3, TAF7, TP53TG1, AGBL5, PRSS12, GIT2, CDC7, LSM14A, LNPK, FTH1, GNPDA2, PFN2, FLCN, SUGP2, DYNC1LI2, KPNA4, HSPE1, NIT2, HAT1, ECD, LOC100129406, FGGY,
TYMS, KIF1B, PRKX, C5orf15, MRPL51, JPT1, LOC100507053, ZNF436-AS1, ATP6V1E2, SFTA3, CNOT10, PSMC6, TIPRL, MAEA, KIF4A, ARMC10, TMEM41B, KLHL25, OOEP, MRPL48, POLR2B, ODF2L, RAP2A, HINT1, TARDBP,
UBAC1, FKBP1A, PEX7, ABI2, LOC643406, MAN1A2, TMEM17, CABIN1, UBL3, TBC1D19, MARCKS, NINL, PDCD2L, MEF2A, TLK1, TMTC3, AMZ2, GSK3A, MFSD1, BBS1, SCN9A, KTN1, ATPSCKMT, GTF3C4, SLC60A2,
ERLIN2, CCDC127, DAZAP2, BTN2A2, ZNF688, TYW5, LOC100287015, HDGFL3, FOCAD, NCBP1, CCDC14, TMED8, MOB1A, MRPL52, HMGB2, LOC142937, EIF2AK4, LIMA1, MOB3B, TMX4, RPLP2, NDUFS5, OR7E14P, SLC25A17, NDUFA8,
TMED2, CEP120, DNMBP, ARL3, ARL1, USP14, NAT1, CDCA5, DRC9, UBE2V1, VPS35, KPNA3, RPAIN, PPCS, NME2, DBT, SGCB, CEP43, RNF14, REST, GRK3, ZFP36L2, NAV3, HMGN2, FAM117B,
PCNX4, HTATSF1, ACTR3B, POLR2K, ANG, SLF1, TBL1XR1, ARL6IP1, KLRG1, TNFSF12, NDUFB2, RBFA, LOC100049716, ZNF229, EPCAM, UBE2C, ARHGEF18, ZCCHC17, ARHGEF37, MAD2L1, SLC31A2, C2orf68, GFM2, TBPL1, MSH2

Set: SARS-CoV_60Hour_23935999_GSE47961
Study: GSE47961
Link: http://www.ncbi.nlm.nih.gov/geo/query/acc.cgi?acc=GSE47961
